# BRD-K08307026_-666_PC3_6.0_h_10.0_um

Organism: Homo sapiens
Source: Harmonizome dataset LINCS L1000 CMAP Signatures of Differentially Expressed Genes for Small Molecules
Set type: small molecule perturbation
Association: gene-small molecule associations by differential expression of gene following small molecule perturbation
Measurement: gene expression by L1000 assay

Increased expression (36):
FAM162A, PDGFA, SLC7A1, RPS4Y1, PMAIP1, HMOX1, EIF1AY, H1-0, DDIT4, GADD45B, SLC7A11, KDM5D, 1060P11.3, MTHFD2, ETS2, S100P, BNIP3, MSX1, P4HA1, PDLIM2, CDKN1A, PHGDH, SLC25A36, TXNIP, BNIP3L,
DUSP1, PPARD, ZMYM2, RNMT, TOB1, RCAN1, DDX3Y, TNIP1, PLOD2, NDRG1, RIOK3

Decreased expression (27):
- AURKB (aurora kinase B)
- NEB (nebulin)
- LXN (latexin)
- PCSK1 (proprotein convertase subtilisin/kexin type 1)
- KRT19 (keratin 19)
- SMC1A (structural maintenance of chromosomes 1A)
- CD24 (CD24 molecule)
- MYOF (myoferlin)
- KRT13 (keratin 13)
- SPON1 (spondin 1)
- C7 (complement C7)
- LOC100505650
- SFRP4 (secreted frizzled related protein 4)
- SCNN1A (sodium channel epithelial 1 subunit alpha)
- SPON2 (spondin 2)
- SVIL (supervillin)
- GREB1 (growth regulating estrogen receptor binding 1)
- CAST (calpastatin)
- IGHM (immunoglobulin heavy constant mu)
- CILP (cartilage intermediate layer protein)
- CLEC2B (C-type lectin domain family 2 member B)
- FHOD3 (formin homology 2 domain containing 3)
- CAV1 (caveolin 1)
- IL13RA2 (interleukin 13 receptor subunit alpha 2)
- KIAA0753 (KIAA0753)
- C3 (complement C3)
- PEG3 (paternally expressed 3)
